CPC006 VCAP 24H-piplartine-10.0
Homo sapiens, Enrichr library LINCS L1000 Chem Pert

Set type: genes differentially expressed after treatment with a drug or compound
Resource: https://clue.io/

Up-regulated or higher (196):
FZR1, PHGDH, ANKRD12, TMEM258, MBNL1, FOSL2, C11ORF48, C2orf68, ECHS1, SMC1A, CHRM5, RARB, TEX41, SOX11, PTK2B, LYRM1, METTL4, ARPC2, TMEM231, POLD4, LOXL1, IFNA2, ITGA5, CFH, ETV2,
MVB12B, TP53, P4HTM, CSN3, HS3ST1, MELK, MAGEB2, ACO2, ECI2, ENTPD6, TBC1D1, TPI1, EYA1, DYNC1LI1, KATNA1, COQ8A, IQGAP1, ABI2, PUDP, SLC35F6, CXCL10, CLEC16A, EXOSC5, GLRX5, PNMA2,
EP300, MPC2, AASS, ST6GAL1, AMZ2, CCDC6, CALU, NPBWR2, ALDOB, ABCA1, MYRF, BLCAP, ARHGEF3, BTN3A3, AKAP9, DERA, LOC644450, CCDC186, RPAP1, GLI2, ABAT, ASB4, CASKIN2, RNMT, ASIC2,
ERGIC3, MYLK, RFC2, GTSE1, GNAT1, PNLIPRP2, BPESC1, BMP3, SYNGR3, STK10, EPS8, CD81, EDEM3, APOE, AK2, PMP22, ANP32A, CAPZA2, ERAP1, RNF34, CANT1, IL6ST, TRAPPC11, BUB1, DTL,
SPACA9, F13B, CEP170, PMPCA, CHMP1B, MAU2, CXCL11, DUX1, ADRA1A, IL16, TAF1C, CDH15, FN1, DMD, CDHR1, CREBL2, CYBB, BTG3, CYP2U1, ITGA2B, RGS2, CCR3, AP5S1, NUP62, CYP4B1,
CGGBP1, FAM53C, RETREG2, CAP1, DNAI2, RABL6, HOXA11, CYP11B1, AMT, CLN3, CTF1, HADHA, HLF, DDX18, HSPH1, ACKR5, SLC2A6, PKP3, ADAM17, ERLIN1, BMP7, HDAC6, CYP4F11, NR2F6, HNRNPH2,
BTC, BAZ2A, APPBP2, FKBP1A, CACNB2, ICAM3, CBX3, CD4, IGSF9B, FAM234B, AHNAK, ITGA6, ARHGAP12, BAP1, ANKRA2, CDKN3, CLDN8, DRD1, WASHC3, APEH, ZNF443, TMEM97, NOC2L, ANK1, MTMR1,
DAG1, CETN1, ITGB3, GAPDH, CEP97, VAMP2, ATG9A, GSTM1, MLNR, BAG4, CDC40, EDF1, C6orf62, OARD1, CALCRL, ST3GAL6, MSX1, TAF4, DCLK1, INVS, BNC2

Down-regulated or lower (162):
GAS7, CALHM2, CADM4, YKT6, ZNF839, ZNHIT2, TOX4, BAD, HGF, ZNF93, H2AZ2, NRG1, ZSCAN16, TRAPPC6A, CCDC30, MTCL1, GYS1, PTPRB, KLK13, ANXA2P3, ALDH6A1, HSPA1A, GPR161, HAUS6, CD93,
AMH, ZYX, CPSF7, KYAT3, DCP1A, SEC61A2, TMT1A, IHH, ARL6IP4, CYP2W1, DNASE2, ANKHD1, ALG8, BCAT1, SLC39A8, GABRP, PGRMC1, IFT74, ACAT2, CYP51A1, APOE, DRD3, SLC26A1, ADAM5, DPT,
CDC42, ZNF783, LINC01565, TCTA, CETN3, KCNJ13, ZNF84, ZZEF1, BCL6, IKBKB, ZNHIT6, DOK1, CYP1A1, CD24, ATXN2L, FTSJ1, PTK2, LAMB4, HUNK, GRM4, AP2B1, CNOT3, ANAPC5, SPAG7, ZP2,
GFRA3, GOLGB1, DLGAP1, CDKN2D, NFIB, EPRS1, APAF1, ID2, NUP210, DIMT1, SMNDC1, KCND2, BAZ2A, ZMYM2, ARF1, ZRSR2, ZNF79, CACNG2, KDM3B, CD164, ALDH4A1, THAP11, PAICS, OPRM1, ZNHIT1,
FBXO11, CCDC40, CDC14B, RRP8, MRM2, RREB1, YRDC, RRN3, COPB2, CDK19, DYRK4, SNTB2, CACNG1, TRAM2, STC1, ETF1, TARBP1, ATP6V0A4, DECR2, CCNH, ANXA2, ZSCAN12, IFT81, ALG12, ATP2A3,
CYP2C9, SOX11, ACTB, PRKACA, ATM, RPL10L, NIBAN1, CPNE3, PAFAH1B1, AFF1, TBC1D31, AURKA, TJP1, CAPN2, GNAI1, CLK4, MSH6, DNAJB4, ITGA7, IGFALS, HNRNPL, ARIH2, NRP1, UTP25, HR44,
ZPBP, CMPK1, DOCK9, CHST7, ERBB2, AKTIP, HOOK2, CABIN1, IGSF3, KCNJ14, CDHR5, UBE3C
